# CLIC4

Organism: Homo sapiens
Source: Harmonizome dataset CM4AI KOLF21J CRISPRi Gene Perturbation Atlas
Set type: gene perturbation
Association: gene-gene perturbation associations by differential expression of gene A following perturbation of gene B
Measurement: gene expression by RNA-seq

chloride intracellular channel 4. Chloride channels are a diverse group of proteins that regulate fundamental cellular processes including stabilization of cell membrane potential, transepithelial transport, maintenance of intracellular pH, and regulation of cell volume. Chloride intracellular channel 4 (CLIC4) protein, encoded by the CLIC4 gene, is a member of the p64 family; the gene is expressed in many tissues and exhibits a intracellular vesicular pattern in Panc-1 cells (pancreatic cancer cells). [provided by RefSeq, Jul 2008] (NCBI Entrez Gene Database, 25932)

Increased expression (223):
USP26, TDRD1, KLK11, TUBB1, HBA1, DSPP, LY6K, PNPLA1, PRSS57, BLNK, WNT3A, KLRK1, GPR55, SIX6, TF, CIMIP4, CYP2F1, NMBR, ADAT3, PCDHA8, FGD2, SCGB3A1, CPB1, SSTR1, OR7A17,
TXNDC2, RSPH6A, OR51A7, OR10AG1, MS4A18, TREML2, ENTHD1, GPR52, VSX1, MYO1A, HORMAD2, DPEP2, PGBDF, TRPV6, SLC39A5, DIRAS2, FAM86B2, GRIA2, GADL1, ADH1C, SLC30A4, BAAT, LRG1, OR2J2, AMIGO3,
FSCN2, GJB5, WT1, DDN, OSGIN1, DAPP1, ASB15, C1orf232, LBHD2, RAB6D, ANGPTL8, MRE11, GBP3, HBG2, PNLIPRP1, TRPC7, OR6F1, NSG2, PLPP4, LOC124903233, CIBAR2, LY6L, ACP4, DNAAF6, H2BW2,
H2AC1, TMEM270, TEX55, LPIN1, TMPRSS3, ACSL5, KCNT1, NHLRC4, MSX1, CBLN2, WDR38, KLHL30, CBY2, SLC22A16, SLFN11, INSRR, TSPO2, OR1C1, TTR, OR52E5, SPATA22, SELL, LRRN4CL, HNF1B, TMEM119,
IL1R2, SRMS, EFCAB9, ERMN, AGXT2, CCL15, ISLR, STMND1, PRRX1, LOC124905976, PAGE2B, ZCCHC12, P2RX3, C8orf89, PPEF2, FBXO47, NGB, LRCOL1, SERPINB12, NOX1, KLF2, CSTA, GP5, EXTL1, BPIFB1,
LAIR1, HKDC1, CPA2, NPBWR1, AKR1B15, ITGBL1, APOL1, CHIT1, SLC34A1, PRH2, RASGRF1, NR2F2, TPH1, RNASE9, QRFP, SERPINB3, WNT2, EOMES, KRTAP5-2, STEAP4, HELT, CST7, SIGLEC15, GALP, TGM3,
AICDA, ZPLD1, PPP1R3A, ANXA8, AIPL1, MMP12, IL37, PASD1, OR1G1, FOXG1, SRSF12, KCNF1, MUC1, PTTG1IP, AXDND1, NOTCH2NLC, RIF1, MAFK, PPT1, RAB3GAP1, MCFD2, XIAP, SEMA4C, RAD51, CDK11B,
ZNF248, TANK, TDP1, SPIRE2, TIMM50, MFSD11, FRS2, NIPAL2, CENPW, MXRA8, FUT2, CNNM4, CKLF, SMIM11, FXYD7, CYRIA, EMCN, GSTZ1, RAB11FIP3, FGF9, TMEM203, PKLR, SGMS1, PARP3, ADNP,
RGS16, MTRES1, RNPEPL1, RFXAP, CDRT4, ADA, SPATA24, SNRPA1, TMUB1, SUGT1, GDI1, SGCG, HEPHL1, PSORS1C1, ADRB2, COA4, CAPN5, SLCO6A1, KPNB1, PROX1, RNF208, ELAPOR2, MAN2C1

Decreased expression (99):
CFAP141 CD44 SLC6A13 HSD3B7 LCN10 BCAS3 NUP210 APOBEC3H ALAS2 IL12A HAPLN2 TMEM86B CHAD ARSK CCR6 ZNF804B CA7 LIPH CHRNG CSDC2 NAPSA RAD9B TEX46 POU4F1 KISS1
TRIM55 CLIC4 DDHD1 CLTA KPNA7 TIGD2 PPFIA4 IL20RB GPRIN3 MSANTD4 SHROOM3 SLC39A7 SREK1 PRPF31 LIPI EIF3A TMEM121B ACAD11 CCDC30 FER1L6 CATSPER4 GALNT16 SBSPON RNF212 SETD4
IQGAP2 KLHL34 CSMD3 LGALS7B SMIM47 SEC23IP ZC3H6 CDK5R1 DRG2 PTPN21 SASS6 NIPAL3 DRAM1 SLC15A3 TTC23L CHKA INTS14 FRMPD2 NECAB2 GALNT9 PDSS1 NDUFAF6 MAP2K1 TIPIN SFRP5
TM6SF2 ETV3 ZNF701 XRRA1 MFSD6L PTCH2 ALX1 LRRIQ1 SLCO1B1 ZNF43 G6PC3 NRIP3 SPSB4 PLPPR4 LMO7 FEN1 SLC30A10 USP15 PIP5K1B PLN SLC24A5 OR2A5 AGA ZDHHC6
